Set: CPC017 NPC 24H-fluticasone propionate-10.0
Species: Homo sapiens
Database: Enrichr library LINCS L1000 Chem Pert
Set type: genes differentially expressed after treatment with a drug or compound
Resource: https://clue.io/

Up-regulated or higher (49):
KAZALD1, EDEM1, MEIS3P1, CTBP2, AKAP13, TAPBPL, HUS1, MTMR7, NASP, ITCH, KCND3, ITPR1, CHRNA2, IFT122, CHML, PRPF4, H2BC8, FERMT2, PHKA1, TMCO1, PYGO1, NRXN2, OGFRL1, IDUA, HMGA2,
ATRAID, WWC2, KCNQ2, PLCE1, INVS, ALPK1, PPFIBP2, PCBD1, PRR14L, CEP76, NCR3, PRKCI, IMPG1, MAP2K2, APOF, TNFRSF11B, VIPAS39, PMM2, CLCNKB, FN1, HACL2, KDM4A, CPD, NBR1

Down-regulated or lower (17):
- VCL (vinculin)
- CRY2 (cryptochrome circadian regulator 2)
- ASGR2 (asialoglycoprotein receptor 2)
- ADCK2 (aarF domain containing kinase 2)
- ADCY2 (adenylate cyclase 2)
- USP7 (ubiquitin specific peptidase 7)
- AMZ2 (archaelysin family metallopeptidase 2)
- CLCN7 (Cl-/H+ antiporter 7)
- DNAL4 (dynein axonemal light chain 4)
- ARID1A (AT-rich interaction domain 1A)
- ASPH (aspartate beta-hydroxylase)
- DEPDC5 (DEP domain containing 5, GATOR1 subcomplex subunit)
- PPP2R2D (protein phosphatase 2 regulatory subunit Bdelta)
- HEG1 (heart development protein with EGF like domains 1)
- ZSCAN16 (zinc finger and SCAN domain containing 16)
- BCR (BCR activator of RhoGEF and GTPase)
- CDH2 (cadherin 2)
